Organism: Homo sapiens
Source: CM4AI KOLF21J CRISPRi Gene Perturbation Atlas, Harmonizome

Up-regulated genes (231):
ACP3, ACSM1, ADH1C, ADH4, ADRA1B, AKNAD1, ALDH16A1, ALDOB, APOL3, AQP7B, ARG1, ASAH2, ASB12, ASB15, ASIC4, ASTL, ATG4A, ATOH7, ATXN7, AWAT1, BCO1, BMP1, BPIFB1, BRD2, C11orf42,
C8orf74, C9, CA6, CATSPERT, CCDC92, CCHCR1, CCR1, CCR6, CD38, CD86, CD96, CDH17, CDKL2, CFAP65, CHAD, CHN2, CHRM4, CHST5, CIMIP4, CLEC18B, CLEC3A, CNPY3, COL22A1, CTAGE9, DEMA1,
DLX4, DOK5, DPYSL5, DSN1, DUOXA1, DUXB, EBF2, ECH1, EHF, EIF5B, ENDOU, EPB41L3, EPO, ERICH4, ESM1, ETV3L, FADS6, FAM163A, FAM177B, FBXO47, FGF21, FGFR1OP2, FNDC7, GALR3, GC,
GFI1B, GHDC, GIPC3, GJB1, GJD4, GNG5B, GPR132, GPR150, GPR155, GPR78, GRHL3, GRIN1, GRIN3B, GRM6, GSTT4, H2AC1, HAO2, HK3, HNF1B, ICOS, IFITM10, IFNE, IL18R1, IL2RA, IL31RA,
IL6R, IMPG1, INTS10, IRX4, ITGBL1, ITPRID1, KCNA3, KCNA5, KCNC3, KCNK4, KCNS1, KLHL1, KNDC1, KRT86, LEF1, LRRC24, LRRIQ3, LTB4R2, LY6G6D, MAGEC3, MC5R, MEOX1, MMP3, MPP4, MRFAP1L2,
MUC5B, MXI1, MYOCOS, MYOZ2, NECTIN4, NR1I3, NRCAM, NTSR2, OCIAD2, OR10AG1, OR10H1, OR13A1, OR2T8, OR51I1, OR56A4, OSTN, OTOR, OTX1, PADI6, PATL2, PCDHGB3, PDE6C, PEAK3, PLA2G1B, PLAAT2,
PLVAP, PODN, POGZ, POTEF, POU3F2, PPP1R14D, PPP1R3A, PRDM13, PRDM7, PRH2, PRKAA2, PROSER1, PRRT1B, PRSS41, PRSS54, PSD2, PTGDR, PTGER4, RAET1G, RANBP3L, RASL10A, RBM23, RDM1, RLN1, S100A14,
S100Z, SASH1, SAXO5, SBSN, SCRT2, SERPINA11, SFXN3, SHOX, SIDT1, SIX3, SLC17A8, SLC22A24, SLC24A5, SLC30A4, SLC45A2, SLC5A9, SLC6A18, SMARCA1, SMIM31, SNPH, SNX19, SNX4, SOX18, SPATA31F3, SPDEF,
SPMAP2L, SPTSSA, SPX, SRPK3, SSX1, STMND1, SYNE3, TAS2R13, TAS2R31, TCP11, TH, TIMM17A, TMEM121, TMEM156, TMEM271, TMEM31, TMPRSS7, TSHR, TSKU, TTLL12, TULP1, UGT2B11, UNC13B, VAV1, VCX,
VSTM1, VSTM2A, WDR73, ZG16B, ZNF17, ZNF703

Silenced gene: H3-3B
